Organism: Homo sapiens
Source: Harmonizome dataset Carcinogenome Chemical Perturbation Carcinogenicity Signatures
Set type: small molecule perturbation
Association: gene-small molecule perturbation associations by differential expression of gene following small molecule perturbation
Measurement: gene expression by L1000 assay

Increased expression (155):
GSTZ1, TIMP2, CNPY3, INPP1, DNAJB2, NPDC1, IER3, KIFBP, GLRX, ACOT9, RRAGA, ABCC5, TUBB6, MLLT11, MVP, INPP4B, S100A4, IGFBP3, RFNG, CCP110, EGF, RALB, DUSP6, VAT1, SQOR,
DDB2, LAP3, BACE2, LGALS8, SPAG7, MICALL1, CLPX, CCL2, DYNC1I2, NPC1, P4HA2, POLD4, TRIB1, JUP, ATP6V1E1, BPHL, KEAP1, GATA3, NANOS3, EDN1, GPATCH8, ITFG1, SSBP2, IKBKE, CD2AP,
TXNL4B, MAST2, TRAM2, TWF2, FBXO7, SOX4, CASC3, FOS, BLVRA, IGF2R, ATP1B1, SUN2, MED15, RHOC, CDCA4, ANXA4, CYCS, CLTB, CDPF1, PRKCD, LOC124907782, MAFF, AMOTL2, RHBDF1, RBMX2,
ILK, SMAD3, S100A13, ABTB2, TSPAN4, DCUN1D4, POLH, MYO1E, ECD, ADGRE5, NMU, DSG2, PCDHGA5, ITGB5, GNG12, SQSTM1, SLC25A14, BYSL, PPARG, GNL1, BECN1, DCTN2, IL18, PACSIN3, PROCR,
TERF2IP, RNF103, LAMTOR5, EVL, STXBP2, RHOG, FXYD2, TGFBR2, TRIM33, STXBP1, PTCRA, BAG6, STN1, CUL7, CEBPD, ELAVL3, TBC1D8, FLNB, CSGALNACT2, WDR13, ARHGEF5, EIF2B2, SLC3A1, TOMM34, RIOK3,
LIMA1, CTNNAL1, CDK7, DYNLT3, KLHL21, VAMP8, PARP2, SLC35F2, GIPC1, VPS28, SARS1, TNFRSF21, TNFSF10, UBR2, ZMIZ1, CTDSPL, MGST3, JOSD1, NOSIP, ADGRF5, BCL10, FBXW4, MICU2, MICA, CSNK1E,
DOCK6, MACF1, BCAS3, GTPBP8, ACLY

Decreased expression (292):
NT5DC2, CDC20, PLK1, PSRC1, ANKRD10, HMGCS1, C5, ZNF586, SLC7A5, CEBPA, ISOC1, DDX3Y, TRIB3, CDKN1B, ICAM3, OXA1L, NRIP1, SLC5A6, RXYLT1, POLE2, HMGCR, RUVBL1, FASTKD5, PCNA, CDK1,
MAPKAPK5, TOP2A, TCERG1, CASP3, CCNA2, DDIT4, AURKB, HLA-DMA, GOLT1B, B4GAT1, TCTN1, IDH1, RPIA, POP5, ITGAE, AGL, NENF, GNAS, MELK, THAP11, BIRC5, LBR, CCNB1, LAGE3, G3BP1,
SLC6A1, AQP4, PSMG1, CDCA3, RPP38, PIGN, NFKBIA, GABRA4, PEG10, E2F5, LYRM1, BUB1B, UBE2C, ITIH1, CTNND2, COG4, CCNF, ABCB6, HSPA14, ST8SIA1, PRUNE1, SLC37A4, APBB1IP, CDK6, FAM110A,
HMGN2, DERA, SLC2A2, PECR, RPH3A, NR2F6, DHX29, PIPOX, NLRP2B, ALG3, INTS3, SOAT2, SLC5A7, MYC, ENTREP2, TTPA, CSPG5, NAA15, ZNF606, RBM15B, ARFIP2, SCN8A, TMEM176A, RPGRIP1L, F13B,
PREB, SMIM10L1, PGRMC1, TDO2, H2AZ1, RABEPK, CNGA3, UBE3C, HMGB2, GTF2A2, A1CF, CYP2J2, COPS7A, CENPE, HADH, IKZF3, TOMM70, AGXT, COQ3, C2CD5, SLC25A13, CFHR5, TTYH1, GPR19, ENOPH1,
ACSL6, MAPK13, NAALAD2, ASTN1, APCS, WFS1, RBM34, SLC25A20, MYCBP, LIPG, SH3D19, CFHR3, ZNF143, SNTG1, PEX11A, CARD8, SCN1A, UGT2B10, SP4, ATP6V0B, MANEA, SLC2A10, ABCB11, KIF15, SDF2L1,
CCL15, HSPBP1, AMELX, ABCG5, TRA2B, GAP43, SERPINA10, NR2E1, LOC128966622, RNF32, SCRG1, WBP11, ZIM3, GABRB1, KDM4D, SERPINC1, FZD7, PRH1-TAS2R14, NDUFAF3, DENND2D, NCAPD2, SULT2A1, NECTIN3, POLR1G, CPNE2,
SDC3, ANGPTL3, CIAPIN1, RFX4, MLEC, TRMT5, CHERP, F9, SRFBP1, CHEK2, RIT2, CDH10, MRPS31, HSPA8, HCN4, ADPRH, KIF4A, SMIM8, CFHR2, LECT2, GYS2, TRABD, BLM, SPATA1, ZNF302,
ADH6, SLC17A2, ADH1A, PON1, SLC38A4, MLC1, ABCD2, MRPL3, TRMT61B, NUP88, KHK, EMC8, CA5A, FRMPD1, UBE2S, AFM, TMEM97, FDFT1, TROAP, RBMXL2, THAP9, MSH4, ST6GAL1, PCDHGA3, TRIM9,
OIP5, C8B, TEDC2, MTTP, DEFA5, CDKN3, CRELD2, TMEM260, MAP2K6, JTB, SEPSECS, MOGAT2, DIRAS2, S100G, PMP2, ZNF415, TMEM158, MIS18A, BORA, C8G, CERS1, CENPA, MAOB, CETN3, UGT2B17,
SRSF2, ZNF442, IDI1, GPLD1, RNFT2, HAT1, TBCEL, EEF2KMT, UBXN2B, PKNOX2, PCDH8, TMEM161A, JMJD4, SLC30A10, CALB2, FABP7, DNAJB1, PCDHB1, CCNC, ZCCHC4, PTTG1, SLCO1C1, SUCLG2, KCNIP1, P2RY2,
CPSF4, MRPL11, UMPS, NXT2, NCAN, FADD, PNPLA3, KCNJ8, IFFO1, LATS1, DNAAF2, P2RX1, LRP1B, PSME2, TUBGCP3, GNAT2, EAPP

Gene list: CRCGN008_HEPG2_24H:I02
methotrexate 10.34 um perturbation at 24 h in HEPG2 (Carcinogenome)
